# ATR knockdown 96h HEPG2

Organism: Homo sapiens
Source: Enrichr library L1000 Kinase and GPCR Perturbations
Set type: genes differentially expressed after knockdown, knockout, mutation or overexpression of the named gene
Resource: https://clue.io/

Up-regulated or higher (300):
MLLT10, RPLP1, SH3PXD2A, TBKBP1, LZTS1, EDRF1, KIAA0408, RRAGB, ZNF550, RPS23, ZNF696, FABP2, EPS15L1, NPY2R, FEV, H2BC11, NAG18, RPL18, PDC, VWA7, OCLM, ZNF222, TRAF2, IMPG2, AP5Z1,
RPL41, KRTAP4-7, CDK5R1, ZNF337, GJC2, DCAKD, SIRT4, CDK17, GTPBP4, TAF1A, HINFP, SCAI, ORC4, CRYBA2, CYLD, CCDC57, ZNF576, TBX6, ZNF484, RPL9, GNAT1, HOXA4, SHPK, KITLG, TPT1,
GAPDH, H2AC15, ZNF132, ARHGAP4, LYPLA2, FLJ11292, USH2A, KIAA0087, RPS13, RPP38, CUL3, ZNF79, CNOT4, RNF2, CNTN5, HARS2, RBM26, RANBP3, MAGIX, LINC00260, FAM20B, TMEM222, UBL4A, N4BP2L2-IT2, AFG2B,
ERCC5, ADAM22, TRBC2, ZBTB7A, LOC646934, PVT1, MTMR9, NCK1, GOLGA6A, IFNA10, PAPOLG, MSL3, RRN3P1, RAB3A, NPHP1, MTPAP, TRPA1, SLC4A5, CSF1, GHR, PCGF3, BORCS8, PIK3R4, RPL23A, RBM48,
CLK3, RPS27, TIMM8A, BAG4, ATG4B, RFX3, CACNA1I, GABRG3, KLHL35, KNL1, NEUROG1, PRAMEF11, EEF1G, TSPY1, IST1, LOXL1, DRICH1, MYCT1, KANSL2, POFUT2, GNL3LP1, NPAT, CSNK1G2, RPS3A, SRSF10,
NR2C1, ANKZF1, RPL13A, SLC49A3, RASGRP2, RPS24, MYO3A, ZNF14, ZNF134, YME1L1, CUL2, ATP1B4, MAU2, ZNF180, POLG, GRTP1, RIMS2, EPS8L1, ZW10, LOC100507284, ZNF235, TAF6L, COQ8A, COLQ, RPS10,
DDX31, KRT19P2, RPS4X, PRO2964, ETFB, GGA1, C1orf35, STAM2, AFF4, ZNF549, CCDC82, CCDC181, TP53AIP1, PRDM2, WTAP, PPARD, OR1D2, MAML1, HSPBAP1, ATF7IP, ZNF764, OR52A1, VN1R1, CYTH1, GPATCH2L,
RPL27, NEUROD4, ZNF223, CYRIB, PCDHB1, ZNF695, BCL2, AMELX, GPR45, CEMP1, TP53BP2, LOC730227, WAPL, DIS3, NCLN, GDAP1L1, TBX2, DKFZP434C153, RPL37, PLCH2, SRRT, PREX2, SCAND2P, EPHA5, SAA3P,
TCL6, R3HCC1L, ZKSCAN8, ZNF197, PAX4, ANKRD36BP2, TRAPPC10, GP5, TBC1D13, MTMR10, C14ORF56, GMEB2, TRPV5, SEC22A, RPS18, MINDY2, CTCF, OR7E24, IFNA2, SBNO1, ITFG2, TAS2R14, FZR1, HOXD9, PHF2,
SYP, NECTIN1, KLHL20, CCNJL, PHF1, DDR1-DT, CFAP410, RIN3, RPL7A, FAM224A, LCMT2, MBL1P, DNAJC8, TRIM23, HP1BP3, IKZF5, LOC100130331, IGSF9B, TUB, IFNA6, SUPT7L, EXD3, CEP162, SLC5A7, GAL3ST4,
CASP2, ST3GAL4, ASIP, ANKRD26, ZNF493, SPACA1, HCG4B, FHIP2B, TNIP2, DEDD, LOC647070, RNF220, LOC100131510, SART3, OR2J2, RPL30, VPS50, ZNF224, UNC5C, KMT2A, CD6, F2RL3, ZNF614, UBXN7, BIN3,
PAMR1, RRH, S1PR2, LRP2BP, PDE4A, ATP2B3, LOC100288594, PKD1L1-AS1, GCK, RTF1, RPS15, ZNF157, IKZF1, NXF1, SNAPC4, ZER1, RNF25, SLC22A13, UBC, ZNF44, CDH9, IL36A, HDGFL3, VPS11, CNOT8

Down-regulated or lower (300):
ABCB8 ABCC8 ACRV1 ACTL7B ADGRB2 ADISSP ADM2 AGFG2 ALPP ANAPC1 ANGPT4 ARHGEF10 ARSF ART1 ART4 ASB9 ASIC3 ATP8B2 ATXN2L ATXN7L1 BCAN BCKDHB BFSP1 BFSP2 BICDL1
BMP3 BMP8B BOK BTK C2CD5 CACNA1E CACNG5 CARD10 CATSPERB CBL CCDC134 CCDC70 CCDC9 CCHCR1 CCIN CDC25C CDKL2 CDKN2A-AS1 CENPS CEP250 CEP41 CFAP46 CHRNA6 CLCN2 CLDN9
CLMN CLN6 CLUHP3 CNDP2 COPS6 COQ7 CORT CPT2 CRHR1 CRHR2 CRYAA CRYBB2 CRYGB CTDSPL CTNNA1 CYLC1 DAG1 DCAF4 DELE1 DKFZP434A062 DKKL1 DMAC2L DMRT1 DYM E2F1
ECE2 EDA EDEM2 EFCAB11 EMC3 ENTPD2 ERBB2 EVC EVI5 EXO5 FAHD2A FAM182B FAM90A1 FBXO22 FBXO24 FGF16 FOXD2 FOXJ3 FRMD4B GARNL3 GCAT GCNT4 GFER GFRA3 GINS3
GIPR GP6 GP9 GPLD1 GPR173 GRIK3 GRM2 GUCA1B GUCY1B2 H2AP H3-4 HDLBP HEXB HFE HLCS HNF1A HS3ST3B1 HTR1D HTR3B HTR4 ICMT IFT25 IKBKB IL1RAPL2 INCENP
INPP5J IRGC ITPK1 IZUMO4 JAK3 KCNV2 KDM4D KHK KIAA0040 KRT3 KRT8P12 KSR1 LARGE1 LCMT1 LDHAL6B LFNG LILRA1 LILRA5 LIMD1 LINC01963 LMAN2 LMTK2 LOC100131532 LOC100287483 LOC440792
LOXL3 LRRC75B LSM12 MAGEC2 MAP1A MAP3K13 MAP3K9 MAP4 MAST2 MBD2 MCMBP MEGF9 MELTF MEPE MFAP3L MGAT3 MIA2 MLEC MOGAT2 MORC1 MOS MPL MRPL41 MRPS16 MYO10
NAT8B NCAPH2 NDUFAF5 NME1 NOCT NOL12 NPAS2 NPRL3 NTSR1 OAZ3 OGG1 OPA1 OPRL1 OR1F2P OR7A10 OR7E156P OSGIN2 PARN PCDHGA1 PDHA2 PGAP2 PGK2 PHLPP2 PIGN PIN1P1
PIWIL2 PKP4 PLCH1 POU3F3 POU3F4 POU4F2 PPIL6 PPM1G PPP1R2C PPP2R5A PRCP PRDM5 PRDM8 PRKAG2 PROS1 PSME1 PSMG1 PTPN1 PTPN12 PTPRJ PUS7L RAB11FIP3 RAB32 RAB3D RAB40A
RAB40AL RANBP1 RBMXL2 RDH5 RECQL5 RNF31 RNF8 RPA4 RPAP2 RPL5 RPS6 RSU1 S100A5 S100G SAMD4B SAP30 SAYSD1 SCTR SDK2 SEMA3B SERGEF SGK2 SH3TC2 SIL1 SKA1
SLC22A5 SLC5A1 SLC5A2 SLC6A13 SLC8A1 SLC9A3 SLCO1C1 SNTA1 SNX27 SOCS7 SRBD1 SSTR1 STIM1 SUPT16H SYN3 TAAR5 TEX13A TFCP2L1 TLN2 TMCO1 TMEM106C TMEM254 TMEM94 TRAK1 TRIM14
TRIM17 TRPC2 TSKS TSR3 TSSK1B TTC21B TTC27 TTC38 TUBB7P TULP2 TXNRD2 TYMS UBQLN3 USO1 USP2 WDFY3 WNT6 XYLB YEATS4 ZBP1 ZCWPW1 ZHX3 ZNF467 ZNF609 ZNRF4
